Organism: Homo sapiens
Source: Enrichr library Sciplex Drug Perturbation Signatures 2025
Set type: genes differentially expressed after treatment with a drug or compound
Resource: https://jaspar.elixir.no/

Up-regulated or higher (498):
FBXL4 AIMP2 HBG2 ZNF169 DMWD RC3H2 TMOD3 MECR SLC29A2 LOC112694756 TTF2 PSMD1 CLASP1 MOSMO SGMS1 PI4KA FTH1 NCAPG PSME3IP1 NEMF EIF3K YLPM1 HYOU1 PLD3 CAPN2
HNRNPF BAZ1A ENO1 ZNF397 E2F3 COX7C ANLN CPED1 SMG6 SLC35F2 SCAMP4 MAN1A1 CENPF SELENOI ECPAS ANK3 WWP2 WDR33 BSG KANSL1 HNRNPK ATXN2 GOLGA2 RPL32 UBR3
KLHL8 RPL23A ZNF562 ASXL1 LMNA IRF3 MBOAT7 EXOC3L2 SRRM1 GAPDH EARS2 CORO1C PCSK6 CPQ GOSR1 BMP2K HMGCS1 SRSF4 SEMA4B EIF3E TMEM245 R3HDM1 XRRA1 CCNT2 SLC39A9
TTF1 DNAJB6 SLTM MYADM VIM MFSD2B AKT1 PPP3CA SATB2 PDSS1 MAP4K3 TUBA1B ITPR1 RPL13A ZNRF1 ODF2 CDC42BPA CBFA2T2 OSGEP TRIM16 ITSN1 ARHGAP11B RASAL2 PSMD2 VTI1A
CDC37 RPL19 CSNK2A2 SFPQ CWC27 SQSTM1 UBAP2 TEAD4 HERC1 TGFB1 H2AC6 ARID1B GYPC WEE1 CMIP EGF DNA2 AGAP1 MAP2K7 PPARGC1B MDC1 CLTCL1 KIFC3 IQGAP2 ACTG1
NOP58 CRPPA ZNF638 GMPR TFAM NDUFS8 SLC2A13 CDK5RAP2 CAMK2G EXOC4 WDHD1 RPS23 NRIP1 PIGU NEK7 RAD23A RBFOX2 KIF13A EIF3H NPLOC4 ATP13A2 BUB1B TDRD3 HERC2 MTOR
PDS5B WBP11 CDH12 ATP2A3 CLEC16A RNF216 GLO1 VWA8 ZYG11A FBXL19 RBMX EP300 PKN1 PDE7A RAB18 MTCH2 FDPS POLK TANGO2 FAF1 PROS1 KIF20B SFMBT2 PITPNB CBX5
ALDH1A2 KEAP1 PABPC1 VPS54 DDX10 XRCC4 PLEC PRDX5 ABCB10 ANKRD10 YY1 DIAPH3 PLEKHA5 HBE1 PHTF2 DDX56 HBG1 GALNT10 SLC39A14 NFIA PCDH9 SPTLC1 GLG1 PHLPP1 APOE
XPO1 LIMK1 BCL2L13 DUS2 PFKP RPS11 NR6A1 IMMP2L BCL2L12 GAB2 GABPB1 KIF5A THOC2 RAB27B CHCHD3 DMXL1 ATF6 PIGL LPGAT1 VCL DYNC2I2 GALNT2 IDH1 SAMSN1 MAPK14
USP14 RPS21 EDARADD CMC2 ITGA2B UNC13D RYBP ANKRD27 CRTC3 FAM222B PTBP1 EXOC6 SLC25A16 NUCB2 FBXO17 EIF3I GPATCH8 ENOX2 ABI2 DNAJC8 FANCC HS3ST3A1 H2BC15 SLC35D4 COL21A1
UBE2G1 LARP1B CIZ1 CYB5B FDFT1 RABGEF1 SLC4A2 FER TAF2 RAB22A MARCHF8 DTL GPR107 CLSPN SWI5 GDA LONP2 RUNX1 DOCK9 XKR3 BMPR2 IARS1 ACIN1 LAPTM5 CPNE7
LRRC4B TUBGCP2 USP4 RERE CSNK1A1 RORA PER3 IPO9 RBM6 CST3 ARHGAP6 SGPP1 TOP6BL EP400 PRKCB HSPH1 CUX1 EYA3 PLOD3 SYCP2 RAB31 SOCS4 ISG20L2 KCNQ5 SECISBP2L
CREB1 EIF2S2 SORT1 POLR1B TATDN1 PAK4 PDIA5 STAT5A LRIF1 TNKS RPS5 CTCF ACTR6 UBAP1 MLLT10 HSD17B11 SH2B1 NUCB1 XKR4 MYB PIP5K1A DNAJC6 TMEM192 NUBPL GABRG3
CDC45 NRDC PRIM2 OLA1 N4BP2 CPEB3 ZFAND6 SBNO1 EXOC2 DENND1A RABGAP1L MEIOB NCAM2 STAT3 ZNF644 EFTUD2 UTP6 SIPA1L1 MAP3K20 YWHAE TTL ELF2 TSPAN5 UTRN DDX17
PCGF6 KIAA0513 CASP8AP2 DNM2 FBXL5 ATP5MC2 SACK1A RPL14 NCAPD2 FANCA ASAH1 RHAG RELN MGST2 HSP90AA1 GALNT11 AKAP8L SUPT16H STRN3 SLC25A37 UBTF DNAJC1 ZFYVE9 MAPKAP1 ELP4
SERPINB6 PSMD5 VCF1 FOSL1 MAST2 TMEM267 KDM6A USP15 AGPAT4 ST3GAL2 COPA DENND5B TGOLN2 POC1B RSRP1 RLF ABO KPNA4 CTSD SCFD2 RPL37 PPP6R3 PRDM2 COX5B PPP1R12B
MTDH NOA1 ARHGAP18 FGF13 SARS2 WDR4 POLE2 SKI CR1L AP2B1 STAT1 LRRC40 CDK17 PSMB5 TAF3 PKM H3-3B SFXN5 NBR1 KIF3B PIK3CB DDX39B VPS13D ABCA7 KIAA0232
METTL9 HBA1 GIT2 POLG2 RPL38 POGLUT3 CHML KYAT1 PSMD13 ARFGAP2 LRPPRC KIF2A KIF18A BMS1 PRR11 TRMU NUP133 CRADD ZNF106 ALDH1A1 GANAB RPS13 TMEM135 POTEF SPTBN1
TRIM33 ATG7 HIC2 VPS41 DFFA REV3L SF3B3 FBXO46 FUS SIK2 CHD9 TFDP2 BICD1 WDR26 HIVEP1 LIMK2 RGS20 NBAS PSMD4 RPL31 CHST11 UQCC2 SLC27A5 SLC35E3 LMO2
RPS9 NFX1 TIMP1 SORBS1 BRCA2 H4C3 VRK2 ZMYM4 MTCL2 EGFL8 ZNF274 MTF2 PPIP5K1 ARHGEF2 PPP4R3A USP6NL RRM1 RAB3GAP1 USP24 N4BP2L2 TMEM164 DNAJC16 UBA2

Down-regulated or lower (499):
ZFC3H1 ZNF445 ST3GAL3 GBE1 ATP6AP1 SMYD3 KLHDC3 FASTKD1 SYAP1 SPG11 POLA2 UBE2Z COG5 YWHAQ FNDC3B CFAP20DC ANK1 LARP4 SSR1 XRCC2 DEK UBE4B KHDC4 GOLPH3 KIF5B
AKAP9 YARS1 SLC37A3 UBP1 LRP12 NAA40 SNRPA SRPK1 TRIP12 KLHDC10 HSP90B1 RPLP0 SOS1 CUL1 PUM2 GALK2 FUBP1 ABHD18 CMTM4 PSME4 ARID4B KIF1B RICTOR ADGRB3 BCL2L1
PIK3C3 BLM RPSA HNRNPD NAA50 STAMBP MBNL1 PAFAH1B1 TNRC18 JAK1 GOLPH3L ZNF207 LYPLA1 FBXL13 NR2F2 SLC25A13 ANTXR2 ZNF326 SMARCC1 WDR70 ATF5 ENOSF1 TNRC6A SPRED1 LIAS
PRKCA IMMP1L BOD1L1 NUP155 NUMB NIPBL SS18 RAB11FIP1 ZMYND8 BLZF1 TUBB SLC25A2 PTPN11 RAPGEF2 BRIP1 CXXC5 NDE1 MAPK1 SPPL3 MAP4 MAZ PPP1CB LDLR SDF4 CNTNAP2
CARD11 WARS1 FKBP5 YES1 USO1 CAVIN1 BAZ2B RYR1 MAP2K1 SLC6A6 CHD4 ITPR2 EML4 FNBP1 LMTK2 VHL SNRNP70 BBX B4GALT5 MED13L ATG10 EPB41 GRB2 PKN2 PIP5K1C
PUM1 MLLT6 HDAC7 TPR DIP2B RCL1 XRCC5 LRRFIP2 METTL8 RFESD LIMS1 SET TET3 SNX25 ARF1 RAB10 MRE11 PLCB1 SRRM2 KIF13B ACACA CLIC1 AMBRA1 IGF2BP2 TMEM41B
LRIG1 FBH1 AHNAK ANKRD17 CUL4B SMARCA4 ARHGEF12 HPCAL1 RMND5B SND1 ESYT2 CELF2 PLEKHM2 ATP2A2 SCN9A DARS1 TRAPPC12 AHDC1 SLC38A1 CDK12 ACSL3 TESK2 PLIN4 HNRNPU ZCCHC8
PHKB ARFGEF2 PPIP5K2 PSMA1 INO80 MON2 TRPM7 NFKB1 MIB1 RCC1 ACYP2 YTHDC2 NIBAN1 OGA SZRD1 MEF2C SYNJ2 ERI3 CCNI ACTR2 TUSC3 CELF1 HIBADH GATAD1 CLSTN1
CREB3L1 RB1CC1 RAB3GAP2 AAK1 DCAF6 RPL22 RPL27A PDE8A DYNC2I1 TAC4 PAPSS1 OCIAD1 DDX54 SPIDR ELOVL6 SNAP29 PTPN12 SENP5 SIL1 NUP214 XPOT ZNF148 BMPR1A BRAF HSPA9
UGDH LIN54 MCU AGO2 UBE2L3 TCF3 NCOA1 CLASP2 GLYR1 PALS1 NCOR1 PFKFB3 PPP1R9B SLC2A1 PFKFB4 WDR7 NSMCE2 FNDC3A NAMPT SSBP3 TAOK3 SRPK2 SUPT6H ITGAV KRIT1
DCHS2 CENPC DLGAP3 CCDC6 PXDN PPP6R2 FHIT MYO1E SOX6 AGO1 RTN4 OGT MAML2 RBM15 CAPZA1 SLMAP BIRC6 PPIL2 REEP3 NAP1L4 NAA15 METTL2A PROC PTPRR SELENOF
ADAM17 ESYT1 PTPN4 CLYBL USP32 BRD4 SLC2A3 SETD5 P4HB EIF2AK3 KRT8 RPTOR ANO6 PHF20 TBC1D9B ZFR POU6F2 ZNF33A RPS6KA3 PHF20L1 CFAP251 SPRED2 CALU SLCO2B1 CTR9
ACSS2 MGST1 ASPH LRP8 UBA6 MTFR1 PRDX1 ZMYM5 CDR2 BCAT1 PTGER3 DIAPH1 ACBD3 POT1 SEC24D TXNRD1 RARS2 RAPGEF1 COMMD10 RAP1B PSMB1 ADGRV1 TMOD1 NUMA1 SMURF1
HSPA4 ARFGEF1 MRS2 ATP13A3 GNPDA1 POLA1 TOR1AIP2 BCAP31 GPAT3 AFF4 ARHGAP21 VMP1 ZEB2 AK2 ANKMY2 ACTN4 MBD5 DST MDN1 STRBP TGFBR3 COA7 GOLGA4 TP53BP1 NDUFAF2
USP34 ETV6 ATP5F1C TNPO1 CDC123 ABCB7 STMN1 SUCO RNF40 NEMP1 ITGB1 ALG13 EIF5B XPO5 ATG5 ATAD2B AARS1 YEATS2 ABL1 GEMIN5 NUP107 CARD8 DSCAM PDIA6 TMEM131L
RFX3 EFCAB10 RNF38 TRAPPC10 LRCH3 LMNB2 FSCN1 MAP1B KMT2C SIK3 ELAPOR2 LRRC61 BACH2 TMEM120B CPEB4 B3GALNT2 SREBF2 MARCHF7 LCORL ZC3HAV1 LUZP1 CCDC57 SEC31A HDAC8 MAST4
NUP98 TAF7 GOLGA8B MBD4 SLC20A2 TRAPPC8 TRPC4AP LRBA SLC35F5 CMPK1 COP1 BTBD1 DOCK8 PTK2 CLCN7 RHEB APTX ZNRF3 KPNA6 FOXP1 CLIP2 KMT5B HSPA5 PRRC2B UBE3C
RNF24 SLC31A1 NR2C2 WDFY2 GPBP1 TTC28 UGGT2 CDK19 SON JMJD1C PPIG PARP1 TMEM165 PTH2R CERT1 MAP4K5 MED13 SEL1L INPP5B SNTB2 GEN1 TOMM40 KIDINS220 STXBP4 RBX1
ELOF1 NSD3 ANO10 LIN28B TYW1 MACF1 EIF3A JARID2 RNF169 SCAF11 TMBIM6 USP7 KIF21A BCOR DENND4A RPRD2 NAA25 OSBPL6 NFYC WDR48 METTL6 SLC71A2 SETD2 PHC3 GFPT1
P2RX1 HIPK3 RBM19 PICALM RNF19A FBXO42 PPP2R5C EHD4 ARL15 CATSPERB AXIN1 MOB1A BRIX1 TNRC6B DMTF1 PLCL1 CCNY SP3 DMXL2 TAF15 KTN1 TOMM20 MPZL1 CANX

Gene set: K562 FLLL32 1ΜM 24H
